Gene set: C1ORF186
Species: Homo sapiens
Database: Enrichr library LINCS L1000 CRISPR KO Consensus Sigs
Set type: genes differentially expressed after knockdown, knockout, mutation or overexpression of the named gene
Resource: https://maayanlab.cloud/sigcom-lincs/#/Download

Up-regulated or higher (245):
ABCC4, ACAT2, ACKR3, ACOT7, ACSM3, ADCY3, ADGRG6, AFF1, AKAP8, AKAP9, ALDH2, ALDOC, AMD1, ANP32E, ANXA3, ANXA6, ARG1, ARL4A, ARL6IP1, ATP1A1, ATP5PD, ATP6V1D, AUTS2, AVPI1, B3GNT2,
BASP1, BCL11A, BCL11B, BCL2A1, BCLAF1, BDNF, BHMT, BMP4, BNC2, BRIP1, BST2, BTK, BUB1, CAD, CALB1, CCKBR, CCL5, CCR7, CD69, CDC42BPB, CDCA4, CEBPZ, CELF2, CHAC1, CHST11,
CHST12, CITED2, CKB, CLC, CLCN3, COG7, CRISPLD2, CSF2RB, CST7, CTH, CTSC, CTSG, CTSW, CXCL14, CXCL9, CYFIP2, CYP4A11, DAPK1, DCXR, DHTKD1, DIPK1A, DLGAP5, DNAJA3, DYNC1H1, DYSF,
EAF2, ECHDC2, ECHDC3, EFEMP1, EFNB2, ERAL1, ERAP2, ERBB2, EREG, ERP29, FBP1, FBXO11, FBXO5, FHOD3, FIS1, FKBP11, FZD5, GALC, GALNT11, GBP1, GCH1, GJA1, GPC4, GSE1, GZMA,
HDAC6, HERC1, HERC5, HERPUD1, HLA-DPB1, HNRNPA3, HPGD, HSPB1, HTATIP2, ID4, IDE, IFITM1, IL2RG, IRF4, ITGA2B, JCHAIN, KCNJ15, KIF11, KIF18A, KIF23, KL, KRR1, KRT20, LAMP3, LEPROTL1,
LGALS3BP, LIG1, LPCAT1, LSM5, LTA4H, LTBP1, LUM, LXN, MAP3K5, MAP7, MAST4, MAT2A, MATN2, MBOAT7, MBP, MDC1, MDFIC, MDN1, ME2, MID1IP1, MKI67, MLEC, MMP12, MPHOSPH8, MSRB1,
MTCL1, MTHFD1, MXRA8, MYCN, NAV2, NCF4, NCOR1, NDN, NEBL, NEFH, NELL2, NID2, NKG7, NKX2-1, NME4, NQO2, NR1D2, NUDT4, PACSIN2, PAK1, PAPPA, PARM1, PASK, PBX1, PBX3,
PCNT, PCYOX1, PCYOX1L, PDE4D, PEBP1, PEF1, PIP5K1B, PIR, PLPP3, PNPLA6, PPP1R12A, PRDX2, PRG2, PTGER4, RAD23B, RAPGEF2, RCAN1, RCN1, RGS1, RHOB, RRBP1, RREB1, SAMSN1, SEC31A, SEMA3B,
SEMA4C, SHCBP1, SLAMF7, SLC1A5, SLC27A2, SLC39A14, SLC4A4, SLC5A6, SLC6A8, SLITRK5, SMAD6, SMC1A, SORT1, SPAG5, SPINT2, SRGN, ST3GAL5, STOM, STXBP2, TAL1, TARP, TBC1D4, TENT5A, TENT5C, TLE4,
TMEM38B, TNFAIP8, TNFRSF17, TSLIG3A, TSPAN13, TSPAN4, TSPYL5, UBE2C, UBR4, UGCG, UNC13B, USP48, USP9X, VPS26C, WFDC1, XK, XPO7, ZFAND5, ZMYM4, ZNF160

Down-regulated or lower (242):
RRAD, STRAP, CBLC, SERPINA1, TM4SF1, DRC9, NUPR1, TAGLN2, RAI2, IKBKE, GLUL, CLIC5, AKR1B10, PEG3, GPC3, HOXB2, TMEM158, EIF5, MXD4, PI3, ETNK1, GPRC5A, PLLP, COPS7A, KRT6B,
KRT7, CDC20, FABP4, KCTD12, S100A2, EFHC1, SGCE, PEG10, ELK3, HOMER3, HSPA6, SERPINB2, SHC1, RIN2, RAB7A, AHSG, CYB5R2, HOXB6, MPC2, ALB, SNAP25, KRT17, APOA1, CSTA, SCGB2A1,
LAD1, EIF5A, PTN, SH3BGRL, SPON1, ST14, PRAME, PALMD, IFT57, TASP1, RAPGEF5, SERPINB5, CLTB, FN1, DOK5, CCL20, KRT19, ZBED2, RECQL, PLSCR3, TWF1, MMP7, HMOX1, FGFR2, SAT1,
KRT14, C4BPA, MUC16, EDN3, TMPRSS3, ABHD3, GNAS, ADO, ZIC1, FXYD3, FOXG1, S100A14, RAMP1, NMU, ANXA11, MKNK1, PELI1, TRPS1, SDC4, APOH, FMOD, MFAP5, PERP, LAMC2, HOXC6,
SNX13, STX18, AFP, IL1RN, AKR1C2, CP, ARHGEF40, KRT13, ASPH, DEFB1, WFDC2, PLPPR1, MAFB, ST6GALNAC5, FEZ1, KRT5, TMEM70, ARNT2, F13A1, PIP, CX3CR1, SH3GLB2, S100A8, GPNMB, FAP,
KRT6A, LCN2, SERPINA5, GPR87, C3, AHNAK, CSF1R, EMP1, TCF4, PKP1, ANXA5, LEF1, SLCO3A1, SDC2, MDK, CD14, TLR4, APOB, NT5E, TGFBI, RGCC, ATP2B1, TPPP3, APLP2, PAPSS1,
TIMP1, ITIH2, CD163, ASGR2, PRNP, CXCL8, NTRK2, SCGB1D2, TRIM29, APOA2, HMGCS1, RAB40B, RNASE1, DHRS2, BIK, DCLK1, KLK10, AMBP, VTCN1, ITIH3, BAD, MGP, EIF2S3, PLXND1, NCALD,
SLC1A3, EFNA1, CLDN10, IGFBP2, DSG3, PROM1, ARHGEF3, GRIA2, SFN, KRT23, ESR1, LMNA, MAGEA6, CCR1, PEA15, STK39, SNAI2, SLPI, CYP4B1, TEX10, ALDH3B2, CLEC5A, CFI, ANPEP, MT1E,
FILIP1L, ACSL3, GOLT1B, RTN1, TF, ROBO1, CPB1, MCL1, COL6A2, PLCB1, MAGEA3, LGALS3, ALOX5, SLC34A2, IFI16, FGB, AKR1C1, GABRP, CD9, UCP2, YBX3, LIMS1, LPAR6, GCNT3, EMX2,
MLF2, KRT15, RCBTB2, EPS8, LDLRAD4, SPON2, TACSTD2, SELENOP, ZNF365, SPRR1B, VSNL1, SQLE, SERPINA3, FGFBP1, SYBU, TNFSF10, IL17RB
